citalopram-4555
Homo sapiens, Harmonizome dataset CMAP Signatures of Differentially Expressed Genes for Small Molecules

Set type: small molecule perturbation
Association: gene-small molecule associations by differential expression of gene following small molecule perturbation
Measurement: gene expression by microarray

Increased expression (98):
AFF1 AFF4 AMT APOC1 ARPIN ATP6V0A2 BMP10 BTG2 BTN3A2 CBFA2T2 CD3D CDKL1 CHRNB2 CLCN6 COBLL1 CPPED1 CSF1 CST4 CTF1 CTRC CXCR2 DGCR2 DOK4 DRD2 DST
EMX1 EPN1 ERCC4 FAM234B FGF5 FH FRMD1 FZR1 GAD1 GK GPATCH4 GPR161 H2BC14 HAAO HTR1F ING4 INPP4A IPCEF1 JAK3 KCNAB1 KRT14 LHPP LINC00216 MAGI2 MAPK8IP1
MERTK MMP24 MOCS1 MTMR3 N4BP2L2-IT2 NCAPH2 NCOA2 NECTIN1 NGF NKTR NSD3 NTRK2 OR1D2 PDE4D PDGFRA PIP PITX1 POLG PPP4R4 PTAFR PTP4A3 PURA RAB2A RAB6A RASA3
RBM26 RPS3A RUNDC3A SEC24D SH3GL3 SHOX2 SIRT5 SLC48A1 SSBP2 SVEP1 SYT12 TBXA2R TLE4 TLN2 TMPRSS2 TNIK TTLL3 TXK WT1-AS ZER1 ZFHX2 ZNF219 ZNF440

Decreased expression (100):
ACTMAP, AGPAT4, ALPK1, ANKRD40, ANP32A-IT1, APOL6, ARHGAP45, BAHD1, BEND5, C1orf105, C1orf159, C6orf47, CA9, CASZ1, CCDC85C, CCNJL, CD101, CEP131, CLEC16A, CLIP4, CNTNAP3B, COL9A2, CPEB1, CPLANE1, CPNE7,
CRYBB2P1, DENND4A, DYNC2H1, ERMAP, FAM53B, FBXW7, FKRP, FOXN2, FUT1, GLDC, GPR3, GRTP1, H2BC17, HDAC5, HDAC7, IFT54, IPO8, IRF1, ISL1, ITPKC, KLHDC4, KLHL28, LOC100286895, LOC390998, LYPD3,
MCC, MPP3, MRNIP, MTERF4, MVP, NACA2, NAG18, NID2, NOCT, NRTN, NSMF, OVGP1, PAQR4, PAQR6, PARD6A, PCOLCE, PDSS2, PHC1, PLCB3, PLEKHO2, POM121, PRELID3A, PRKAR2B, PTK7, PTPRE,
PTPRS, RAI2, RCBTB2, REL, RPRM, RUNDC3B, RUNX1-IT1, S100A3, SCG5, SERPINB2, SETD1A, SLC16A10, SMR3A, SNORA21, TAB1, TENM1, TIMM50, TMA16, TNFRSF8, TSKU, TUT1, WDR25, WNT10B, YOD1, ZNF557
